Set: LJP005 BT20 24H-PD-0325901-0.04
Species: Homo sapiens
Database: Enrichr library LINCS L1000 Chem Pert
Set type: genes differentially expressed after treatment with a drug or compound
Resource: https://clue.io/

Up-regulated or higher (21):
- IRF8 (interferon regulatory factor 8)
- HMOX1 (heme oxygenase 1)
- PTN (pleiotrophin)
- HSPB8 (heat shock protein family B (small) member 8)
- CEBPA (CCAAT enhancer binding protein alpha)
- NEFH (neurofilament heavy chain)
- CLPX (caseinolytic mitochondrial matrix peptidase chaperone subunit X)
- BCL6 (BCL6 transcription repressor)
- TNFAIP2 (TNF alpha induced protein 2)
- MAMLD1 (mastermind like domain containing 1)
- SEL1L3 (SEL1L family member 3)
- BLVRB (biliverdin reductase B)
- TNS1 (tensin 1)
- PIR (pirin)
- CP (ceruloplasmin)
- CFD (complement factor D)
- ZNF423 (zinc finger protein 423)
- SLC6A8 (solute carrier family 6 member 8)
- ORM1 (orosomucoid 1)
- DAB2 (DAB adaptor protein 2)
- SELENBP1 (selenium binding protein 1)

Down-regulated or lower (19):
- ANXA3 (annexin A3)
- APP (amyloid beta precursor protein)
- AREG (amphiregulin)
- BTG3 (BTG anti-proliferation factor 3)
- CANX (calnexin)
- CCN1 (cellular communication network factor 1)
- DUSP4 (dual specificity phosphatase 4)
- EIF5A (eukaryotic translation initiation factor 5A)
- FOSL1 (FOS like 1, AP-1 transcription factor subunit)
- INHBA (inhibin subunit beta A)
- NPTX2 (neuronal pentraxin 2)
- PCSK1 (proprotein convertase subtilisin/kexin type 1)
- PLAT (plasminogen activator, tissue type)
- PRSS3 (serine protease 3)
- SCG2 (secretogranin II)
- SLC35F2 (solute carrier family 35 member F2)
- SULF1 (sulfatase 1)
- TM4SF1 (transmembrane 4 L six family member 1)
- UBR7 (ubiquitin protein ligase E3 component n-recognin 7)
